1K27 Nhej Antagonizing Fancd2 GSE98768 3
Homo sapiens, Enrichr library RNAseq Automatic GEO Signatures Human

Study: GSE98768
Set type: genes differentially expressed between conditions of a GEO RNA-seq study

Up-regulated or higher (250):
LYPD1, HES1, GPRC5A, SEMA3A, IGF2, PDGFD, CKAP2L, IFIT2, XAF1, IRAK2, MCAM, DLL4, FOXF1, RGS5, PTPN3, LCP1, ITGA2, NT5E, FAM107B, FGF7, MAP3K5, SAMD9, AGA, RGS4, EDNRB,
KRT7, SCG2, TMTC1, PTGS2, JAM2, SRPX2, PLSCR1, CPE, RNF182, TFAP2C, SPDL1, ARSJ, ADAM23, CDCA7, NRN1, PPM1H, ZNF804A, LGALS9, PARP14, RAP1GAP2, EPHB2, ANLN, GCA, NTN4, P3H2,
INPP5F, RASGRP3, RIPOR3, CMPK2, KCNMB4, TCIM, B2M, ELSPBP1, ARMCX2, ADGRL2, EDN1, CD34, IFIH1, RASGRF2, IGFBP3, KISS1, CPXM1, DEPDC1, ENPP5, ABCB4, SP110, VEGFC, IFI44L, TRIM69, L1TD1,
KRT18, ANKRD1, GBP3, RHOJ, PLEKHA6, NEDD4L, CYP2S1, TNFRSF19, LRRN3, PODXL, SLC24A3, LPAR3, AKR1C2, PTN, CPXM2, CUL4B, APBA2, USP18, PNPT1, FABP5, ITIH5, TMEM140, TES, BAMBI, HECW1,
PRXL2A, NPAS3, SCN9A, ABCB1, TRO, OAS1, OASL, MGARP, HERC5, CADM1, SH3BGRL2, SBSPON, F2RL1, PAPPA, NTM, PLAU, GBP1, PNMA2, JAG1, AMD1, RSAD2, SUSD5, MLLT11, PLAT, CD274,
IFI27, MMP1, IFI44, TSPEAR, VAT1L, DUSP4, OAS2, SH3RF2, DTX3L, SYTL5, CHRM2, MYPN, ITGB3, OAS3, SLFN12, DDX60, HK2, TNFRSF21, DUSP2, HMCN1, SP9, PENK, OLR1, TGFB2, GABARAPL1,
SAMD9L, CREG1, MET, SLC12A7, BEX1, PARP12, BST2, CRYBG1, FAM167A, GBP2, SERPINB2, NCAPG, NFE2L3, POSTN, EPSTI1, STC1, SFRP1, IGFBP5, SAMD11, MAP2, SCUBE3, TBC1D12, TLR3, CLDN1, HGF,
ANTXR1, GPRC5B, GBP4, CXCL8, FZD8, TRPA1, OTULINL, IFI6, BIRC2, GAREM2, CSF1, TMEM176A, DUSP6, SLC20A1, C3, SIPA1L2, PPP4R4, LIF, SMURF2, CDK1, LGALS3BP, DLX2, BIRC3, HHEX, ETV7,
MAOA, EREG, PREX2, DIRC3, SAMHD1, PMAIP1, TMEM200A, SH3GL2, PITX1, APBB1IP, SPECC1, SYNPO2L, RIGI, HLA-B, LHX9, JCAD, FILIP1L, NCOA7, GPRC5C, PTGER3, CYP2J2, LAP3, LRRC17, PPM1K, CDCP1,
STAT1, TRIM14, ACTG2, APOL6, TM4SF1, TRIM16L, NEO1, PCDH17, STMN3, TAP2, GLRX, UBE2L6, A2M, KCNMA1, HERC6, NFIB, ICAM1, DYNLT3, BDKRB2, RARB, CFH, DDX60L, S1PR3, MX2, CXCL1

Down-regulated or lower (250):
ABCC9, AC004231.7, AC007325.4, ACAP1, ACKR4, ACSF2, ACVRL1, ADAM33, ADAMTS10, ADAMTS14, ADAMTS7, ADGRA2, AEBP1, ALDH1A1, ALDH2, ALDH3B1, ALDH4A1, ALDH7A1, ALDOC, AMPH, ANKRD2, ANKRD34A, ANKRD35, APLP2, ARHGEF4,
ASB13, ATP2A3, ATXN7L2, AXIN2, BGN, BMPER, BOK, C1orf21, C1QTNF5, C8orf58, CBS, CBX8, CCDC152, CCDC188, CDA, CHCHD10, CHRD, CHST15, CLIP3, CLUL1, COL16A1, COL18A1, COL8A2, COLEC12, COXFA4L2,
CPA4, CPM, CPNE2, CPT1C, CREB3L1, CRYAB, CSDC2, CTSH, CXCL12, CYP26B1, DDIT4, DHCR24, DHCR7, DMKN, DOK1, DTX4, EEF1A2, EFHD1, EIF3F, ELFN1, EPHB3, EPHB6, EYA2, FABP3, FADS2,
FAM110B, FAM167B, FAM78A, FHOD3, FMO4, FMOD, FNDC4, GCAT, GCNT1, GDPD5, GIPR, GPC6, GPR153, GRIA1, GRID1, GRIN2D, GYG2P1, HOXC10, HOXC11, HOXC6, HR, HSD3B7, HSPB2, HSPB6, HYI,
IDH2, IGFBP6, INSIG1, IRF6, IRX2, IRX2-DT, IRX5, ISLR, JCHAIN, KCNK2, KIAA0930, KIF26A, KRT19, KRT33B, KRT34, LDHA, LDOC1, LFNG, LHX8, LOXL3, LRRC71, LSS, LTBP3, MAB21L1, MAF,
MAMLD1, MARK1, MASP1, MATN2, MFAP5, MGST1, MICAL1, MMAB, MMP11, MSX1, MT1F, MTLN, MTRNR2L8, MUC1, MXRA5, MXRA8, MYL5, NDRG1, NES, NFATC1, NKX3-1, NNMT, NOP53, NR1H3, NT5DC2,
NTF3, NUDT18, NUPR1, OLFML3, OPLAH, ORAI3, OSR1, P2RX4, P4HA3, PCDHGA3, PCDHGB5, PCDHGC3, PCOLCE, PCSK9, PCYT2, PDGFA, PDLIM2, PDPN, PEAR1, PHYHD1, PITPNC1, PLCD3, PLPPR3, PLXNC1, PODN,
PODNL1, PPME1, PRELP, PRKAR1B, PRRT2, PTH1R, PTK2B, PTPRF, PYGL, RAB3IL1, RADIL, RARRES2, RNASET2, RP9P, RPL3, RPS6KA2, RSPO4, RTN2, RUBCNL, RUFY1, RUNX1, RUNX3, SAA1, SAA2, SAA2-SAA4,
SACK1H, SDC1, SELENBP1, SEMA3B, SERINC2, SERPINB7, SERPINF1, SERTAD4, SGCD, SH2D4A, SH2D5, SLC25A1, SLC25A23, SLC27A3, SLC38A5, SLC45A1, SLC49A3, SLC8B1, SNTA1, SNTB1, SNX21, SOX6, SSC5D, ST6GALNAC6, STAC,
STAP2, SULF2, SYPL2, TACSTD2, TBKBP1, TBX4, TCEA3, THY1, TINAGL1, TLE3, TM7SF2, TMEM119, TMEM204, TMEM59L, TNFAIP2, TNFSF12-TNFSF13, TNS2, TRIM7, UCP2, VAX2, VSIR, VSTM4, WFDC1, ZNF503, ZNF703
